Gene set: Gadopentetate Dimeglumine-125 mg/kg in Saline-Rat-Kidney-3d
Species: Rattus norvegicus
Database: Enrichr library DrugMatrix
Set type: genes differentially expressed in rat or human cells and tissues after a compound
Resource: https://ntp.niehs.nih.gov/drugmatrix/

Up-regulated or higher (305):
Aadat, Abcb10, Abi1, Acaa2, Acadm, Acads, Acly, Acp2, Acsl4, Acss2, Actl6a, Acy1, Adam15, Add3, Adipor2, Adnp, Adora3, Akr1a1, Amfr, Ammecr1l, Ankrd13c, Ankrd37, Anpep, Apoo, Asic3,
Atg101, Atg12, Atp1b1, Atp5f1a, Atp6v0b, Atrnl1, Baat, Babam2, Bag3, Banf1, Bnip3l, Bpnt1, C18h18orf32, C1qb, C1qc, Calml4, Ccn2, Cdc50a, Cdhr5, Cdkn1a, Cfap20, Cggbp1, Cic, Cipc, Cisd1,
Clk4, Cmtr1, Cnppd1, Comt, Comtd1, Cops4, Cops6, Cox7b, Cpeb4, Cryz, Csgalnact2, Csrp1, Cstb, Ctsf, Cul3, Dcxr, Ddx27, Defb1, Depp1, Diaph1, Dkc1, Dnajb9, Dnajc15, Dnpep, Dpp7,
Dram2, Dus1l, Eef1b2, Eef2, Eif2s1, Eif4a1, Eif4e, Eif5, Elovl1, Emc3, Epb41l5, Ephx2, Eps8, Esd, Espn, Etfb, Ezr, Fahd2a, Fam20c, Fbl, Fbxo9, Fbxw5, Fkbp5, Fth1, Fuom,
Furin, G3bp2, Gbe1, Gc, Gda, Ggh, Glod5, Glrx3, Glul, Gng13, Gpx3, Gucy1b2, Guk1, Hadhb, Hbs1l, Hdac6, Hexa, HIAT1, HIST1H4B, Hopx, Hoxa2, Hrg, Hsd17b10, Hspbap1, Htra1,
Ikzf5, Immt, Ivd, Kat14, Kat5, Kcna2, Kdelr1, Klf9, Kmt2b, Krt7, L3hypdh, L3mbtl2, Lama1, Laptm4b, Ldhd, LOC103690178, LOC120101643, LOC302085, LOC690109, Lrpap1, Ltap1, Lypla1, Mgp, Mpc1, Mpp1,
Mrpl11, Mrpl16, Mrpl28, Mrpl30, Mrpl45, Mrps25, Mrps33, Mrps35, Mrps5, Mrps7, Msrb1, Nap1l1, Nat8f3, Naxd, Ndrg1, Ndufb5, Nit1, Nlgn2, Nme1, Nomo1, Nop9, Nptxr, Nr1h3, Nufip1, Oplah,
Os9, Osgin1, Pacc1, Pah, Park7, Pbld1, Pcca, Pdzd11, Pecr, Pfdn1, Pfdn5, Pgap6, Pitpnb, Plbd2, Plcg1, Plpp3, Pmpca, Pmvk, Pnpla2, Pop5, Popdc2, Ppa1, Ppcs, Prpf4b, Prr5,
Psat1, Psma5, Psmb4, Psmb7, Psmd2, Psmd4, Pth2r, Ptprj, Pts, Pxmp4, Rab17, Raly, Ran, Rapgef5, Rarres2, Rbbp6, Rbbp7, Rbis, Rbp1, Rdh16, Rhcg, Rhoc, Rin2, Rnf7, Rpl12,
Rpl32, Rpl6, Rps15, Rps17, Rps19, Rps20, Rpsa, Rtcb, Rufy1, Samm50, Sar1b, Scnm1, Sdhb, Selenof, Selenoh, Sephs2, Serpini2, Sert1, Shmt2, Slc17a5, Slc19a1, Slc22a1, Slc22a18, Slc4a4, Slc6a18,
Slc7a12, Slc9a3, Snx5, Son, Sorbs1, Sparc, Sparcl1, St3gal6, Stmn1, Sult1a1, Tacr1, Tgoln2, Timm10, Timm13, Timm8a1, Tln2, Tm9sf2, Tmem11, Tmem147, Tmem14c, Tmem150a, Tmem252, Tmem256, Tmem39b, Tnfrsf12a,
Tns1, Tpm2, Trak1, Tsc22d1, Tsc22d3, Tsku, Tyrobp, Uba2, Ube2b, Ube2z, Ubl3, Ubxn6, Ugdh, Uqcrh, Use1, Usp2, Usp5, Vmp1, Washc3, Wbp1l, Wdfy1, Wfdc2, Wtap, Xpo1, Yipf1,
Ythdf1, Zc3h15-ps3, Zfand6, Zfp354a, Zfp644

Down-regulated or lower (295):
Abhd14b, Acadvl, Acox1, Acp5, Acta2, Adi1, Agxt2, Ak3, Akr1b1, Akr7a3, Alad, Alas2, Amacr, Anapc5, Anp32a, Anxa5, Ap2m1, Apcs, Apoe, Arf4, Arl8b, Atp5f1d, Atp5mc1, Atp5mc2, Atp5pb,
Atp5po, Atp6ap2, Atp6v0e2, Atp6v1f, Bcap31, Bckdhb, Bri3, Bsg, Btbd2, C1h11orf58, C1qbp, C5h1orf210, Ca2, Calb1, Calm2, Calm3, Capn15, Cbx6, Ccdc47, Cd63, Cdc42, Cdh1, Cdk1, Ces1c, Cfl1,
Churc1, Ciapin1, Cisd3, Clns1a, Cltc, Cltrn, Cmpk1, Coa5, Copb2, Cox5a, Crtap, Cryab, Crym, Ctsh, Cubn, Cuta, Cxxc5, Cyb5a, Cycs, Cyp2e1, Cyp4a8, Dao, Ddc, Ddit4l, Decr1,
Degs1, Dhrs1, Dhtkd1, Dpp4, Dsp, Dusp11, Dusp2, Dusp7, Dynll1, Echdc2, Eci3, Enpep, Epcam, Ephx1, Exosc4, Fahd1, Fbp1, Fbxw11, Fgf9, Fh, Fmc1, Fmo1, Fn3k, Folr1, Fxyd2,
G0s2, G6pc1, Galnt11, Gatm, Gclc, Gclm, Gdi2, Gfm1, Glmp, Glyatl2, Grpel1, Gsta2, Gsta3, Gstp1, Gstt3, Haao, Hadh, Hao2, Higd2a, Hmga2, Hnrnpk, Hprt1, Hsbp1, Hsd11b2, Hspa8,
Hspe1, Id3, Idh3g, Igfbp5, Igsf11, Inmt, Isyna1, Itm2c, Ivns1abp, Jtb, Kansl2, Kat2b, Kdelr2, Kiaa1191, Klc4, Klk1b3, Pnp, Lamp1, Lamp2, Lamtor1, Ldha, Ldhal1, Ldhb, Lrp2, Lrpprc,
Maf, Mal2, Map2k1, Marchf6, Mat2b, Mavs, Mcee, Mdh2, Mecom, Micos10, Mif, Mpst, Mrfap1, Mrpl17, Mrpl18, Mrpl21, Mtarc2, Myh9, Ndufb10, Ndufb8, Ndufs2, Ndufv2, Nedd4, Nedd8, Nek7,
Nherf1, Nipsnap1, Nit2, Nme2, Nnt, Npm1, Nudt4, Odc1, Osbpl9, Ostf1, P4hb, Pabir1, Pcbp1, Pccb, Pck1, Pcmtd2, Pdia3, Pdzk1ip1, Pgam1, Pgk1, Pgrmc1, Phb2, Plpbp, Ppfibp1, Ppp1cc,
Prdx1, Prdx2, Prodh2, Prph, Prpsap2, Prss8, Psma1, Psma2, Psmb3, Psmd11, Psme1, Psmg1, Ptcd3, Ptgfrn, Pttg1ip, Pyroxd2, Rab11a, Rab29, Rack1, Rap1gap, Rfk, RGD1561181, RGD1564906, Rheb, Ripk4,
Rnasek, Rnf10, Rnf5, Rnls, Rpl10, Rpl10a, Rps10, Rps8, Rraga, Rtl8a, S100a4, Sdcbp, Selenop, Septin4, Serp1, Slc22a12, Slc25a3, Slc25a30, Slc25a4, Slc27a2, Slc31a2, Slc37a4, Slc38a2, Slc3a1, Slc52a2,
Smad5, Smim7, Smpd1, Snrpel1, Snx3, Sod1, Sostdc1, Spcs3, Spp1, Spp2, Sptbn1, Srrm2, Srsf5, Sub1, Suclg1, Sult1c2a, Swi5, Tagln2, Taldo1, Tceal9, Tff3, Thada, Thap4, Timm23, Tmbim6,
Tmed2, Tmem50a, Tmem50b, Tmem51, Tpt1, Trir, Tspan8, Txnip, Upb1, Uqcrc2, Uxt, Vdac2, Vps25, Vps29, Wbp2, Wdr83os, Ybx1, Ypel3, Zfp36l1, Zfp36l2
